# CPC014 MCF7 6H-hy-10966-10.0

Organism: Homo sapiens
Source: Enrichr library LINCS L1000 Chem Pert
Set type: genes differentially expressed after treatment with a drug or compound
Resource: https://clue.io/

Up-regulated or higher (10):
ANKRD12 BRD3OS BTF3P11 CPNE6 EI24 KRIT1 NOTCH1 NPAS2 NTRK2 P4HA2

Down-regulated or lower (8):
ACTL8, AIF1, CTSE, DSP, ELK4, ITGA2B, LMO4, YRDC
